Organism: Homo sapiens
Source: Enrichr library LINCS L1000 Chem Pert
Set type: genes differentially expressed after treatment with a drug or compound
Resource: https://clue.io/

Up-regulated or higher (134):
ACADM, ACP1, ADD3, ADH1B, ALDH5A1, ANKRD36B, AP3S1, ASAH1, ASPN, ATF3, ATP6V1D, BACE2, BAMBI, BBOF1, BNIP3L, CALD1, CAST, CAV1, CAV2, CCN1, CCN5, CD52, CD99, CDC42BPA, CERK,
CHI3L1, CHMP3, CLGN, CLIC2, CLU, COL11A1, COL5A2, CPM, CSRP2, CTSL, ECM1, EFEMP1, EGFL6, EIF5A, ENOSF1, EPHX1, F13A1, F8, FHL1, FOLR1, GABARAPL1, GADD45B, GATAD1, GLUL, GNG10,
GPNMB, GPX3, GUK1, GULP1, H1-2, HADHA, HEBP1, HLA-DQA1, HLA-DQB1, HMGN5, IFITM1, IGFBP7, ISYNA1, ITGA4, LAMP3, LEF1, LRRC15, LTA4H, MCUR1, MDFIC, MDH1, ME2, MEF2C, MFAP2, MFAP5,
MOSPD1, MS4A4A, MYO6, NCK2, NMU, NR3C1, NR4A2, NTAN1, P4HA1, PCDH17, PFKM, PGK1, PLA2G2A, PLPBP, PLS3, PLVAP, PROS1, PRSS21, PTP4A2, RAB31, REEP5, RETREG1, RGCC, RIOK3, RRAGD,
SAT1, SCP2, SCPEP1, SDC2, SELENOP, SEPTIN10, SERPINA5, SERPINI1, SH3BGR, SH3BGRL, SLC25A36, SMYD2, SNX10, SNX24, STC1, THY1, TIMP3, TMEM14B, TMEM45A, TMOD1, TMSB15A, TNFAIP3, TNNC1, TNNT1, TPGS2,
TREM1, TRIB2, TSPAN7, TTC3, TUSC3, TWIST1, TXNIP, UCHL1, VEGFA

Down-regulated or lower (110):
- CRK (CRK proto-oncogene, adaptor protein)
- SRC (SRC proto-oncogene, non-receptor tyrosine kinase)
- GRWD1 (glutamate rich WD repeat containing 1)
- HOXA10 (homeobox A10)
- USP22 (ubiquitin specific peptidase 22)
- PDZRN3 (PDZ domain containing ring finger 3)
- CEBPA (CCAAT enhancer binding protein alpha)
- PLK1 (polo like kinase 1)
- ADNP (activity dependent neuroprotector homeobox)
- NUP98 (nucleoporin 98 and 96 precursor)
- CSNK1D (casein kinase 1 delta)
- PIP4K2B (phosphatidylinositol-5-phosphate 4-kinase type 2 beta)
- ATP1B1 (ATPase Na+/K+ transporting subunit beta 1)
- TNFRSF11B (TNF receptor superfamily member 11b)
- MMP7 (matrix metallopeptidase 7)
- ZHX2 (zinc fingers and homeoboxes 2)
- TNFSF10 (TNF superfamily member 10)
- SOX9 (SRY-box transcription factor 9)
- SLC16A3 (solute carrier family 16 member 3)
- AKR1B10 (aldo-keto reductase family 1 member B10)
- SERPINA1 (serpin family A member 1)
- SPINK1 (serine peptidase inhibitor Kazal type 1)
- WIPF2 (WAS/WASL interacting protein family member 2)
- HSPA2 (heat shock protein family A (Hsp70) member 2)
- EHF (ETS homologous factor)
- PSMD11 (proteasome 26S subunit, non-ATPase 11)
- GEMIN4 (gem nuclear organelle associated protein 4)
- HPGD (15-hydroxyprostaglandin dehydrogenase)
- MED17 (mediator complex subunit 17)
- MED1 (mediator complex subunit 1)
- KRT18 (keratin 18)
- BAG5 (BAG cochaperone 5)
- TGFBR2 (transforming growth factor beta receptor 2)
- ERBB2 (erb-b2 receptor tyrosine kinase 2)
- NOP16 (NOP16 nucleolar protein)
- PARP2 (poly(ADP-ribose) polymerase 2)
- SCAND1 (SCAN domain containing 1)
- RIN2 (Ras and Rab interactor 2)
- POLE2 (DNA polymerase epsilon 2, accessory subunit)
- EAPP (E2F associated phosphoprotein)
- CCNA2 (cyclin A2)
- TIPARP (TCDD inducible poly(ADP-ribose) polymerase)
- NET1 (neuroepithelial cell transforming 1)
- CA12 (carbonic anhydrase 12)
- JADE2 (jade family PHD finger 2)
- ABCF3 (ATP binding cassette subfamily F member 3)
- TMEM97 (transmembrane protein 97)
- PUF60 (poly(U) binding splicing factor 60)
- PNN (pinin, desmosome associated protein)
- TOX3 (TOX high mobility group box family member 3)
- COA3 (cytochrome c oxidase assembly factor 3)
- GPX2 (glutathione peroxidase 2)
- SUV39H1 (SUV39H1 histone lysine methyltransferase)
- LTF (lactotransferrin)
- FBL (fibrillarin rRNA 2'-O-methyltransferase)
- LASP1 (LIM and SH3 protein 1)
- WDR82 (WD repeat domain 82)
- TIMM9 (translocase of inner mitochondrial membrane 9)
- CDC25A (cell division cycle 25A)
- APEX1 (apurinic/apyrimidinic endodeoxyribonuclease 1)
- VAPB (VAMP associated protein B and C)
- NOP56 (NOP56 ribonucleoprotein)
- CEACAM5 (CEA cell adhesion molecule 5)
- GATA2 (GATA binding protein 2)
- FOXJ3 (forkhead box J3)
- DDX28 (DEAD-box helicase 28)
- DKK1 (dickkopf Wnt signaling pathway inhibitor 1)
- RBM12 (RNA binding motif protein 12)
- ASXL2 (ASXL transcriptional regulator 2)
- XBP1 (X-box binding protein 1)
- TASOR2 (transcription activation suppressor family member 2)
- ALDH1A1 (aldehyde dehydrogenase 1 family member A1)
- CEBPB (CCAAT enhancer binding protein beta)
- HSPA8 (heat shock protein family A (Hsp70) member 8)
- CANT1 (calcium activated nucleotidase 1)
- DCLK1 (doublecortin like kinase 1)
- RRAS2 (RAS related 2)
- KANK1 (KN motif and ankyrin repeat domains 1)
- SORL1 (sortilin related receptor 1)
- TFF3 (trefoil factor 3)
- WNT5A (Wnt family member 5A)
- MAPK6 (mitogen-activated protein kinase 6)
- ITIH5 (inter-alpha-trypsin inhibitor heavy chain 5)
- MAT2A (methionine adenosyltransferase 2A)
- ITGA6 (integrin subunit alpha 6)
- MYC (MYC proto-oncogene, bHLH transcription factor)
- CRYBG1 (crystallin beta-gamma domain containing 1)
- RPS11 (ribosomal protein S11)
- TXLNA (taxilin alpha)
- KRT19 (keratin 19)
- IGKC (immunoglobulin kappa constant)
- STK10 (serine/threonine kinase 10)
- RPP38 (ribonuclease P/MRP subunit p38)
- EIF5A (eukaryotic translation initiation factor 5A)
- KEAP1 (kelch like ECH associated protein 1)
- MCM10 (minichromosome maintenance 10 replication initiation factor)
- FRAT2 (FRAT regulator of Wnt signaling pathway 2)
- LIPG (lipase G, endothelial type)
- TACSTD2 (tumor associated calcium signal transducer 2)
- PCNA (proliferating cell nuclear antigen)
- TCN1 (transcobalamin 1)
- IMP3 (IMP U3 small nucleolar ribonucleoprotein 3)
- S100P (S100 calcium binding protein P)
- NOTCH2 (notch receptor 2)
- AHNAK (AHNAK nucleoprotein)
- YWHAE (tyrosine 3-monooxygenase/tryptophan 5-monooxygenase activation protein epsilon)
- DNAJB1 (DnaJ heat shock protein family (Hsp40) member B1)
- NGDN (neuroguidin)
- FCGBP (Fc gamma binding protein)
- ID1 (inhibitor of DNA binding 1)

Gene list: LJP005 HT29 24H-mitoxantrone-10
